Organism: Homo sapiens
Source: Harmonizome dataset Tahoe Therapeutics Tahoe 100M Perturbation Atlas
Set type: drug perturbation
Association: gene-drug perturbation associations by differential expression of gene following drug perturbation
Measurement: gene expression by RNA-seq

Increased expression (100):
HSP90AA1 RPS3 RPL11 ZSWIM6 EGR1 RPS12 RPL37A RPL37 MT2A ARIH1 MCTP1 RPL23 RABGEF1 SETX TTC19 GBE1 RPL26 SNTG1 RPS19 RPL31 FTL IGFBP2 DCBLD2 ATF6 PSME4
INTS6 EPHA6 SLC4A7 RPS17 VCL RPL9 HM13 SCFD1 SLC25A5 MDGA2 TMSB10 MCL1 TOP1 UQCRB ESRRG ANKRD36C CSNK1A1 EYA2 MRPS6 PTCHD4 ADIPOR2 STC1 RAB7A RORA RACK1
NALF1 HOMER1 KLHL29 POTEF EXT1 CRY1 SPRED2 UGGT2 RPS8 RPLP0 ATP5F1E TPP2 UTP4 ISG15 COPA B2M GPATCH2L EFNA5 RPL12 BLZF1 HSPH1 ZFHX3 RPS14 FOS TNFRSF21
KCNQ5 DNAJB6 RPL27 FOSB KLHL18 TOPBP1 FERMT2 TAF2 RPL36AL TPT1 SIK3 TMEM165 RBM4 PGM3 RPL30 HS2ST1 HSPE1 PCMTD1 SKP1 ACBD3 SH3RF1 BRAF PALLD CEBPZ FBXW7

Decreased expression (100):
- PDE10A (phosphodiesterase 10A)
- VGF (VGF nerve growth factor inducible)
- PEG10 (paternally expressed 10)
- PCSK1 (proprotein convertase subtilisin/kexin type 1)
- CENPF (centromere protein F)
- CALCA (calcitonin related polypeptide alpha)
- ELL2 (elongation factor for RNA polymerase II 2)
- ENO1 (enolase 1)
- NCOR1 (nuclear receptor corepressor 1)
- SLC7A2 (solute carrier family 7 member 2)
- TOP2A (DNA topoisomerase II alpha)
- MKI67 (marker of proliferation Ki-67)
- PDE4B (phosphodiesterase 4B)
- PRKDC (protein kinase, DNA-activated, catalytic subunit)
- RIT2 (Ras like without CAAX 2)
- PTMA (prothymosin alpha)
- TMSB4X (thymosin beta 4 X-linked)
- PITPNC1 (phosphatidylinositol transfer protein cytoplasmic 1)
- AOPEP (aminopeptidase O (putative))
- IGFBP5 (insulin like growth factor binding protein 5)
- TXNRD1 (thioredoxin reductase 1)
- HNRNPU (heterogeneous nuclear ribonucleoprotein U)
- PITPNM2 (phosphatidylinositol transfer protein membrane associated 2)
- SASH1 (SAM and SH3 domain containing 1)
- MYH9 (myosin heavy chain 9)
- SINHCAF (SIN3-HDAC complex associated factor)
- NIPSNAP2 (nipsnap homolog 2)
- PGK1 (phosphoglycerate kinase 1)
- MYCBP2 (MYC binding protein 2)
- H1-0 (H1.0 linker histone)
- HNRNPA2B1 (heterogeneous nuclear ribonucleoprotein A2/B1)
- SMOC1 (SPARC related modular calcium binding 1)
- PCCA (propionyl-CoA carboxylase subunit alpha)
- AP1S3 (adaptor related protein complex 1 subunit sigma 3)
- UBR5 (ubiquitin protein ligase E3 component n-recognin 5)
- RAD21 (RAD21 cohesin complex component)
- TNRC6B (trinucleotide repeat containing adaptor 6B)
- SYT4 (synaptotagmin 4)
- GAPDH (glyceraldehyde-3-phosphate dehydrogenase)
- ZNF292 (zinc finger protein 292)
- KDM3A (lysine demethylase 3A)
- CHGB (chromogranin B)
- PLCB1 (phospholipase C beta 1)
- GRIK1 (glutamate ionotropic receptor kainate type subunit 1)
- KIF26B (kinesin family member 26B)
- PCM1 (pericentriolar material 1)
- CHD7 (chromodomain helicase DNA binding protein 7)
- PDE4D (phosphodiesterase 4D)
- SCG2 (secretogranin II)
- ADARB2 (adenosine deaminase RNA specific B2 (inactive))
- ADAR (adenosine deaminase RNA specific)
- KCND2 (potassium voltage-gated channel subfamily D member 2)
- KCNE4 (potassium voltage-gated channel subfamily E regulatory subunit 4)
- TRIO (trio Rho guanine nucleotide exchange factor)
- HSPA5 (heat shock protein family A (Hsp70) member 5)
- ST18 (ST18 C2H2C-type zinc finger transcription factor)
- RPH3AL (rabphilin 3A like (without C2 domains))
- NOVA1 (NOVA alternative splicing regulator 1)
- MACF1 (microtubule actin crosslinking factor 1)
- TENT5A (terminal nucleotidyltransferase 5A)
- WDFY3 (WD repeat and FYVE domain containing 3)
- GPCPD1 (glycerophosphocholine phosphodiesterase 1)
- FCHSD2 (FCH and double SH3 domains 2)
- CHST8 (carbohydrate sulfotransferase 8)
- CPE (carboxypeptidase E)
- RAB30 (RAB30, member RAS oncogene family)
- SYT1 (synaptotagmin 1)
- RTN4 (reticulon 4)
- MPRIP (myosin phosphatase Rho interacting protein)
- SPTBN1 (spectrin beta, non-erythrocytic 1)
- OGA (O-GlcNAcase)
- MYH10 (myosin heavy chain 10)
- KAT6A (lysine acetyltransferase 6A)
- CANX (calnexin)
- SMYD3 (SET and MYND domain containing 3)
- MATR3 (matrin 3)
- DGKD (diacylglycerol kinase delta)
- PHIP (PHIP subunit of CUL4-Ring ligase complex)
- FOXC1 (forkhead box C1)
- YWHAE (tyrosine 3-monooxygenase/tryptophan 5-monooxygenase activation protein epsilon)
- NUCKS1 (nuclear casein kinase and cyclin dependent kinase substrate 1)
- NPEPPS (aminopeptidase puromycin sensitive)
- LCORL (ligand dependent nuclear receptor corepressor like)
- RERE (arginine-glutamic acid dipeptide repeats)
- CDK5RAP2 (CDK5 regulatory subunit associated protein 2)
- EIF2AK1 (eukaryotic translation initiation factor 2 alpha kinase 1)
- EGLN3 (egl-9 family hypoxia inducible factor 3)
- CADM1 (cell adhesion molecule 1)
- BCAS3 (BCAS3 microtubule associated cell migration factor)
- DDX17 (DEAD-box helicase 17)
- RAPGEF5 (Rap guanine nucleotide exchange factor 5)
- PEX5L (peroxisomal biogenesis factor 5 like)
- YWHAZ (tyrosine 3-monooxygenase/tryptophan 5-monooxygenase activation protein zeta)
- TBL1XR1 (TBL1X/Y related 1)
- GRAMD4 (GRAM domain containing 4)
- WDR45B (WD repeat domain 45B)
- TBC1D5 (TBC1 domain family member 5)
- PIP5K1A (phosphatidylinositol-4-phosphate 5-kinase type 1 alpha)
- SMC1A (structural maintenance of chromosomes 1A)
- DIP2C (DIP2 acetate--CoA ligase C (putative))

Gene set: Diammonium Glycyrrhizinate_SHP-77
Diammonium Glycyrrhizinate perturbation in SHP-77 cell line (Tahoe Therapeutics)
